Organism: Homo sapiens
Source: BioGRID ORCS
Library: Brunello (human) (CRISPRn, knockout, Cas9)
Format: Pool, positive and negative selection
Genes scored: 19114
Analysis: MaGeCK
Study: Israeli M (2022), PMID 35469023

Hits (17):
- STXBP3 (syntaxin binding protein 3): Log2FC 1.83
- ITGB4 (integrin subunit beta 4): Log2FC 1.65
- GSTM2 (glutathione S-transferase mu 2): Log2FC 1.34
- EXTL2 (exostosin like glycosyltransferase 2): Log2FC 1.33
- ACE2 (angiotensin converting enzyme 2): Log2FC 1.14
- GATA6 (GATA binding protein 6): Log2FC 0.895
- CHMP2B (charged multivesicular body protein 2B): Log2FC 0.437
- ZNF792 (zinc finger protein 792): Log2FC 0.399
- ARIH2 (ariadne RBR E3 ubiquitin protein ligase 2): Log2FC -0.245
- GYS2 (glycogen synthase 2): Log2FC -1.26
- KREMEN2 (kringle containing transmembrane protein 2): Log2FC -2.09
- SETDB1 (SET domain bifurcated histone lysine methyltransferase 1): Log2FC -2.83
- MMP23B (matrix metallopeptidase 23B): Log2FC -3.53
- HUS1 (HUS1 checkpoint clamp component): Log2FC -3.78
- STX4 (syntaxin 4): Log2FC -4.13
- RER1 (retention in endoplasmic reticulum sorting receptor 1): Log2FC -4.29
- LARS2 (leucyl-tRNA synthetase 2, mitochondrial): Log2FC -4.52

Screen: Increased/decreased resistance to virus in Calu-3, Virus: SARS-CoV-2 (B.1.351 Beta variant) 0.02 MOI
A genome-wide CRISPR knockout screen was carried out in human Calu-3 cells exposed to the SARS-CoV-2 coronavirus to identify enriched proviral gene hits (positive scores) and depleted antiviral gene hits (negative scores). This screen identifies host factors important for the SARS-CoV-2 B.1.135 Beta variant.
Cells: Calu-3 (Lung Adenocarcinoma Cell Line)
Setup: Virus Exposure, 9 Days, Virus: SARS-CoV-2 (B.1.351 Beta variant) 0.02 MOI
Phenotype: response to virus
